# Endothelial-Cell Diversity Cavernous Malformations GSE155788 1

Organism: Mus musculus
Source: Enrichr library RNAseq Automatic GEO Signatures Mouse
Set type: genes differentially expressed between conditions of a GEO RNA-seq study

Up-regulated or higher (250):
A530084C06RIK, Abi3, Ackr1, Acot7, Adam15, Aen, Ak4, Anxa1, Anxa2, Apln, Apobec3, Aprt, Arid5a, Art4, Atp13a3, Avpi1, B2m, B3gnt3, Bax, Bbc3, Bcl6b, Bhlhe40, Bik, Brd8dc, Bst1,
Capg, Carhsp1, Ccdc184, Ccl2, Ccl20, Ccl28, Ccl4, Ccl5, Ccng1, Cd33, Cd52, Cd55, Cd74, Cd79a, Cd9, Cdc42se1, Cdh13, Cdr2, Cfap43, Chst11, Clic4, Cltb, Cma1, Cnnm4, Cox6b2,
Coxfa4l3, Cpa3, Creb5, Crip1, Crmp1, Cst7, Cxcl1, Cxcl2, Cyba, Dbn1, Dcxr, Dglucy, Dram1, Dusp8, Dync1i1, Eda2r, Ehbp1l1, Ehd1, Eif2b2, Elf4, Emilin2, Emp1, Endod1, Endou, Enho,
Ephx1, Epop, Esm1, Ezr, F2rl1, Fam107a, Fam110c, Fam167a, Fam78b, Flnb, Fxyd5, Fxyd7, G530012D18Rik, Galk1, Gapdh, Gdf15, Gimap4, Gm28819, Gngt2, Gp9, Gprc5a, Gsdmd, Gusb, Gvin-ps2, Gvin1,
Gvin2, Gvin4, H2-D1, H4c9, Hcls1, Hk1, Hspb1, Hspb8, Icam1, Ifi27l2a, Ifitm3, Igfbp5, Iglc3, Il23a, Il2rb, Inhbb, Irf1, Irf8, Irx3, Irx5, Itgb3, Kcne3, Kctd12, Kdsr, Klf2,
Klf4, Klk10, Klk14, Klk8, Ldha, Lmna, Lpcat1, Ltc4s, Ly6a, Ly6d, Mall, Mapkapk3, Mcam, Mlkl, Mmrn2, Mt2, Myadm, Mycn, Ndrg1, Nfkb2, Nfkbia, Nhsl3, Nkg7, Nme1, Nol10,
Nts, Oas1a, Oasl2, Odc1, Or4f62, P2ry2, Pcsk6, Pdlim7, Pf4, Phlda3, Phldb1, Phlpp1, Pkn3, Plac8, Plaur, Plcd3, Plec, Plekho2, Pmepa1, Podxl, Ppm1j, Prkcg, Prmt2ip, Prr7, Prrt4,
Psmb8, Pgf, Ptpre, Pxdn, Rab11fip5, Rac2, Ralgapa2, Ramp3, Rapgef1, Rara, Rhbdf2, Rhoc, Rnase1, Rnase6, Rnf145, Rnf213, Rps27l, Rps6kl1, Rsad2, S100a10, S100a6, Cabp1, Sap30, Scn1b, Sdc4,
Sele, Serpinb1a, Serpinb9b, Serpine1, Sez6l2, Sfrp2, Sfxn3, Sh3bgrl2, Slc15a3, Slc16a3, Slc20a1, Snapc1, Snx20, Sp100, St6galnac4, St8sia6, Stc1, Stc2, Stx11, Sulf2, Sult5a1, Tap1, Tcf15, Tcim, Tgtp1,
Thbd, Tinagl1, Tlnrd1, Tlr4, Tnfaip2, Tnfaip3, Tnfrsf23, Tnfrsf9, Tnni1, Tpi1, Trp53inp1, Tspan8, Tspo, Ttc9, Tuba4a, Ubash3a, Upp1, Vcam1, Vegfc, Vim, Vstm5, Wfdc1, Wfikkn2, Wnt2, Zmat3

Down-regulated or lower (250):
Ivns1abp, Pear1, Apcdd1, Ca4, Tm4sf4, Cyp2d22, Dkk2, Rab3il1, Gm11398, Gm10837, Ech1, Tmem98, Gm10778, Slc43a2, Epha10, Epb41, Slc22a8, AU021092, Rps6ka1, Rpl38, Alcam, Hbb-bt, Slc16a4, Fech, Tmem154,
Agpat2, Tdg, Usp53, Csrp2, Cryab, Hadh, Frem1, Otos, Spock2, Mtss2, Oxct1, Ildr2, Slc52a2, Tgfb2, Bgn, Akr1c14, Slc7a1, Cd320, Chst7, Lrrn3, Map7, Ncoa1, Pcolce, Enpp2, Foxq1,
Septin4, Lifr, Trf, Synpo2, Abcg2, Laptm4b, Samsn1, Rbp1, Best1, Slc40a1, Fam162b, Tmcc3, Lrrc55, Slco4a1, Nipsnap2, Angptl4, Fhl2, Rab4a, Dpp4, Hbb-bs, Sp5, Scarb1, Frzb, Snca, Rem1,
Pdcd4, Cldn5, Itga1, Fyco1, Gsta4, Hid1, Mtpap, Gm21596, Spns2, Mlycd, Mfge8, Prrx1, Kcnt2, Arpp21, 9930012K11Rik, Alas2, Map2k6, Prr5l, Mafb, Gstm7, Milr1, Nt5e, Txndc12, Slc3a2, Cdca7,
Fth1, Tpd52l1, Efna1, Gnai1, Usp46, Cd27, Tiam1, Ppm1h, Gpr85, Ccdc68, Tmem51, Rarg, Mdfi, Mgst2, Itm2a, Sh3bp5, Rec114, Slc16a9, Nup210l, Afp, Cacnb4, Lyl1, Adsl, Ints6l, Hba-a2,
Ptpn18, Ldhb, A930033H14Rik, Copz2, Parm1, Ncaph, Acot13, Osmr, Lzts1, Gm9956, Frmd6, Pla2g2f, Inpp4b, Gm12622, Slc35f2, Btbd2, Pitx3, Dcbld1, Gfra2, Dennd6b, Rps27rt, Mmd, Zfp652, Pycard, Efnb3,
Txnip, Sesn1, Cacna1b, Nod1, Npr1, Cpt2, Gmpr, Ccdc28b, Sorbs1, Mcee, Bpgm, Rhobtb1, Steap3, Slc16a1, Tent5c, Rab3c, Tdrp, Ifnar2, Gpcpd1, Fbxl6, Phospho1, Mdga1, Fcgr2b, Tex14, Zic2,
Mroh2a, Acnat1, Mpzl1, Fam20c, Rpap3, Slco1c1, Klhl6, Eci2, Slc1a4, Mfsd2a, Slc39a8, Mroh1, Tgfbr3, Gm17022, Hspb2, Nkd2, 1700024J04Rik, RP23-339I14.2, Elovl7, Fam13a, Arrdc4, Dipk2b, Mal, Lag3, Cacna1e,
A530016L24Rik, Haghl, Ntm, Cttnbp2, Camk2n1, Wdr59, Selenop, Sgce, Tpm2, Pdcd10, Synm, Tmem218, Ddc, Grb14, Cdkn2b, Tbc1d30, Ppargc1b, Cep68, Cpe, Sack1e, Klrb1f, Hmcn1, Nampt, Adra2b, Ormdl3,
Dennd2b, Cadm1, Prxl2a, Tshz2, Adcy10, Slc2a8, Amy1, Tbc1d4, Gas2l3, Krt222, Ssx2ip, Myl9, Ppp1r9a, Efcc1, Hapln3, Pcca, Hbegf, Gm17983, Shroom1, Gm12582, Ogn, Nanos1, Slc7a8, Epor, Hba-a1

Study: GSE155788
